LJP005 HS578T 24H-SB590885-10
Homo sapiens, Enrichr library LINCS L1000 Chem Pert

Set type: genes differentially expressed after treatment with a drug or compound
Resource: https://clue.io/

Up-regulated or higher (41):
ETV1, DUSP6, HMGA2, ACSL1, CCND1, TMEM97, STX1A, MT1F, FOSL1, SPRY4, PPFIBP1, ADORA2B, SCD, CDKN1A, UPP1, FDFT1, LDLR, SFRP1, ACOT7, ACAT2, AK4, SC5D, PRKAR2B, MNDA, CDCP1,
MMP9, PRDX2, RPS6KA1, SLC16A3, CHGB, CHI3L1, INSIG1, SLC20A1, MSMO1, PBX3, GPATCH8, SPRY2, SLC5A3, GPD1, PLAU, HACD3

Down-regulated or lower (104):
- ABAT (4-aminobutyrate aminotransferase)
- ACTA2 (actin alpha 2, smooth muscle)
- ALDH1A1 (aldehyde dehydrogenase 1 family member A1)
- ANXA4 (annexin A4)
- AQP1 (aquaporin 1 (Colton blood group))
- ASNS (asparagine synthetase (glutamine-hydrolyzing))
- ATP1B1 (ATPase Na+/K+ transporting subunit beta 1)
- BAMBI (BMP and activin membrane bound inhibitor)
- BTG1 (BTG anti-proliferation factor 1)
- CA12 (carbonic anhydrase 12)
- CAMKK2 (calcium/calmodulin dependent protein kinase kinase 2)
- CCL2 (C-C motif chemokine ligand 2)
- CCL5 (C-C motif chemokine ligand 5)
- CCN2 (cellular communication network factor 2)
- CD58 (CD58 molecule)
- CD69 (CD69 molecule)
- CDH11 (cadherin 11)
- CFH (complement factor H)
- CFI (complement factor I)
- CHPT1 (choline phosphotransferase 1)
- CLEC3B (C-type lectin domain family 3 member B)
- CPS1 (carbamoyl-phosphate synthase 1)
- CRYAB (crystallin alpha B)
- CXCL10 (C-X-C motif chemokine ligand 10)
- CYB5R2 (cytochrome b5 reductase 2)
- DAP (death associated protein)
- DDIT4 (DNA damage inducible transcript 4)
- DDX3Y (DEAD-box helicase 3 Y-linked)
- DEFB1 (defensin beta 1)
- DEPP1 (DEPP autophagy regulator 1)
- EDN1 (endothelin 1)
- EFEMP1 (EGF-like fibulin extracellular matrix protein 1)
- FBLN5 (fibulin 5)
- FGA (fibrinogen alpha chain)
- FGB (fibrinogen beta chain)
- FGG (fibrinogen gamma chain)
- FMO3 (flavin containing dimethylaniline monoxygenase 3)
- FXYD3 (FXYD domain containing ion transport regulator 3)
- GABRP (gamma-aminobutyric acid type A receptor subunit pi)
- GADD45B (growth arrest and DNA damage inducible beta)
- GATM (glycine amidinotransferase)
- GBP1 (guanylate binding protein 1)
- GSN (gelsolin)
- HLA-DQA1 (major histocompatibility complex, class II, DQ alpha 1)
- IFI27 (interferon alpha inducible protein 27)
- IFI44L (interferon induced protein 44 like)
- IGF1R (insulin like growth factor 1 receptor)
- IGFBP3 (insulin like growth factor binding protein 3)
- IGHM (immunoglobulin heavy constant mu)
- IGKC (immunoglobulin kappa constant)
- IGKV1-5 (immunoglobulin kappa variable 1-5)
- IGL (immunoglobulin lambda locus)
- INHBB (inhibin subunit beta B)
- ITM2A (integral membrane protein 2A)
- JCHAIN (joining chain of multimeric IgA and IgM)
- KLF2 (KLF transcription factor 2)
- KLF4 (KLF transcription factor 4)
- KLF9 (KLF transcription factor 9)
- KRT14 (keratin 14)
- KRT17 (keratin 17)
- KRT23 (keratin 23)
- KRT6B (keratin 6B)
- KRT7 (keratin 7)
- LAMA3 (laminin subunit alpha 3)
- LMCD1 (LIM and cysteine rich domains 1)
- LOXL1 (lysyl oxidase like 1)
- LPL (lipoprotein lipase)
- MARCKSL1 (MARCKS like 1)
- MDK (midkine)
- MFAP2 (microfibril associated protein 2)
- MSLN (mesothelin)
- NEBL (nebulette)
- NEDD9 (neural precursor cell expressed, developmentally down-regulated 9)
- NFKBIA (NFKB inhibitor alpha)
- NNMT (nicotinamide N-methyltransferase)
- NTRK2 (neurotrophic receptor tyrosine kinase 2)
- ORM1 (orosomucoid 1)
- PLTP (phospholipid transfer protein)
- PON2 (paraoxonase 2)
- PTGIS (prostaglandin I2 synthase)
- RASGRP1 (RAS guanyl releasing protein 1)
- RBP1 (retinol binding protein 1)
- RGS1 (regulator of G protein signaling 1)
- RHOB (ras homolog family member B)
- RNASE1 (ribonuclease A family member 1, pancreatic)
- SERPINB2 (serpin family B member 2)
- SERPING1 (serpin family G member 1)
- SIAH2 (siah E3 ubiquitin protein ligase 2)
- SLC1A4 (solute carrier family 1 member 4)
- SLC2A10 (solute carrier family 2 member 10)
- SLPI (secretory leukocyte peptidase inhibitor)
- SORBS2 (sorbin and SH3 domain containing 2)
- SRGN (serglycin)
- STAT1 (signal transducer and activator of transcription 1)
- STC2 (stanniocalcin 2)
- TACSTD2 (tumor associated calcium signal transducer 2)
- TAGLN (transgelin)
- TESC (tescalcin)
- THBS2 (thrombospondin 2)
- TMSB15A (thymosin beta 15A)
- TPD52L1 (TPD52 like 1)
- TPM1 (tropomyosin 1)
- VCAM1 (vascular cell adhesion molecule 1)
- VWF (von Willebrand factor)
